Set: Tranilast_SW 1271
Species: Homo sapiens
Database: Harmonizome dataset Tahoe Therapeutics Tahoe 100M Perturbation Atlas
Description: Tranilast perturbation in SW 1271 cell line (Tahoe Therapeutics)
Set type: drug perturbation
Association: gene-drug perturbation associations by differential expression of gene following drug perturbation
Measurement: gene expression by RNA-seq

Increased expression (100):
- RNF145 (ring finger protein 145)
- WAC (WW domain containing adaptor with coiled-coil)
- ATP13A3 (ATPase 13A3)
- RBM39 (RNA binding motif protein 39)
- UBR5 (ubiquitin protein ligase E3 component n-recognin 5)
- CDKAL1 (CDKAL1 threonylcarbamoyladenosine tRNA methylthiotransferase)
- NAMPT (nicotinamide phosphoribosyltransferase)
- BCLAF1 (BCL2 associated transcription factor 1)
- TFG (trafficking from ER to golgi regulator)
- ITCH (itchy E3 ubiquitin protein ligase)
- MMAB (metabolism of cobalamin associated B)
- NUP58 (nucleoporin 58)
- ANLN (anillin, actin binding protein)
- TOP2B (DNA topoisomerase II beta)
- PCCA (propionyl-CoA carboxylase subunit alpha)
- SETD5 (SET domain containing 5)
- PUM2 (pumilio RNA binding family member 2)
- MKI67 (marker of proliferation Ki-67)
- DIAPH3 (diaphanous related formin 3)
- FXR1 (FMR1 autosomal homolog 1)
- IARS1 (isoleucyl-tRNA synthetase 1)
- PNISR (PNN interacting serine and arginine rich protein)
- LRRFIP2 (LRR binding FLII interacting protein 2)
- MATR3 (matrin 3)
- SNX14 (sorting nexin 14)
- ZNF292 (zinc finger protein 292)
- KDM3A (lysine demethylase 3A)
- TOP2A (DNA topoisomerase II alpha)
- XPO1 (exportin 1)
- PHIP (PHIP subunit of CUL4-Ring ligase complex)
- HELZ (helicase with zinc finger)
- UBA6 (ubiquitin like modifier activating enzyme 6)
- ZNF207 (zinc finger protein 207)
- ARHGAP21 (Rho GTPase activating protein 21)
- WBP11 (WW domain binding protein 11)
- TENT2 (terminal nucleotidyltransferase 2)
- HIF1A (hypoxia inducible factor 1 subunit alpha)
- DPM1 (dolichyl-phosphate mannosyltransferase subunit 1, catalytic)
- PPIL4 (peptidylprolyl isomerase like 4)
- UBE2D3 (ubiquitin conjugating enzyme E2 D3)
- MARCHF6 (membrane associated ring-CH-type finger 6)
- TBC1D5 (TBC1 domain family member 5)
- SLC20A1 (solute carrier family 20 member 1)
- NAV2 (neuron navigator 2)
- USP3 (ubiquitin specific peptidase 3)
- MMP1 (matrix metallopeptidase 1)
- EWSR1 (EWS RNA binding protein 1)
- CLASP1 (cytoplasmic linker associated protein 1)
- TMEM39A (transmembrane protein 39A)
- CAPRIN2 (caprin family member 2)
- LUC7L2 (LUC7 like 2, pre-mRNA splicing factor)
- HSP90AA1 (heat shock protein 90 alpha family class A member 1)
- PPP2CA (protein phosphatase 2 catalytic subunit alpha)
- GARS1 (glycyl-tRNA synthetase 1)
- RICTOR (RPTOR independent companion of MTOR complex 2)
- COLEC11 (collectin subfamily member 11)
- ITGB5 (integrin subunit beta 5)
- PICALM (phosphatidylinositol binding clathrin assembly protein)
- FOXJ3 (forkhead box J3)
- PIAS2 (protein inhibitor of activated STAT 2)
- COG6 (component of oligomeric golgi complex 6)
- TPD52 (tumor protein D52)
- PBX3 (PBX homeobox 3)
- H1-4 (H1.4 linker histone, cluster member)
- FRS2 (fibroblast growth factor receptor substrate 2)
- AP3B1 (adaptor related protein complex 3 subunit beta 1)
- DDB1 (damage specific DNA binding protein 1)
- BRWD1 (bromodomain and WD repeat domain containing 1)
- SLC2A3 (solute carrier family 2 member 3)
- KMT2C (lysine methyltransferase 2C)
- TRIM37 (tripartite motif containing 37)
- IWS1 (interacts with SUPT6H, CTD assembly factor 1)
- TMBIM6 (transmembrane BAX inhibitor motif containing 6)
- TPM3 (tropomyosin 3)
- PTPRJ (protein tyrosine phosphatase receptor type J)
- ZC3H13 (zinc finger CCCH-type containing 13)
- YTHDC1 (YTH N6-methyladenosine RNA binding protein C1)
- NOP58 (NOP58 ribonucleoprotein)
- UBAC2 (UBA domain containing 2)
- TLK1 (tousled like kinase 1)
- PPP6R3 (protein phosphatase 6 regulatory subunit 3)
- KDM6A (lysine demethylase 6A)
- STT3B (STT3 oligosaccharyltransferase complex catalytic subunit B)
- AFDN (afadin, adherens junction formation factor)
- NFAT5 (nuclear factor of activated T cells 5)
- RASA2 (RAS p21 protein activator 2)
- PDE4D (phosphodiesterase 4D)
- IPO11 (importin 11)
- GOLGA4 (golgin A4)
- FBXL17 (F-box and leucine rich repeat protein 17)
- SET (SET nuclear proto-oncogene)
- ECPAS (Ecm29 proteasome adaptor and scaffold)
- SACM1L (SAC1 like phosphatidylinositide phosphatase)
- RBM33 (RNA binding motif protein 33)
- ECT2 (epithelial cell transforming 2)
- NUP153 (nucleoporin 153)
- ANKRD17 (ankyrin repeat domain 17)
- EVI5 (ecotropic viral integration site 5)
- SRBD1 (S1 RNA binding domain 1)
- CWF19L2 (CWF19 like cell cycle control factor 2)

Decreased expression (100):
- GAPDH (glyceraldehyde-3-phosphate dehydrogenase)
- VIM (vimentin)
- TMSB10 (thymosin beta 10)
- LDHA (lactate dehydrogenase A)
- CD44 (CD44 molecule (IN blood group))
- IGFBP3 (insulin like growth factor binding protein 3)
- ZC3HAV1 (zinc finger CCCH-type containing, antiviral 1)
- TPT1 (tumor protein, translationally-controlled 1)
- LOC112694756 (uncharaterized LOC112694756)
- HSP90B1 (heat shock protein 90 beta family member 1)
- SLC38A2 (solute carrier family 38 member 2)
- EIF1 (eukaryotic translation initiation factor 1)
- UACA (uveal autoantigen with coiled-coil domains and ankyrin repeats)
- RIGI (RNA sensor RIG-I)
- ERC2 (ELKS/RAB6-interacting/CAST family member 2)
- PKM (pyruvate kinase M1/2)
- ZBTB20 (zinc finger and BTB domain containing 20)
- MAP1B (microtubule associated protein 1B)
- SLC25A37 (solute carrier family 25 member 37)
- ZSWIM6 (zinc finger SWIM-type containing 6)
- RPLP1 (ribosomal protein lateral stalk subunit P1)
- PRKCA (protein kinase C alpha)
- SDC4 (syndecan 4)
- ARPC2 (actin related protein 2/3 complex subunit 2)
- ERRFI1 (ERBB receptor feedback inhibitor 1)
- PLOD2 (procollagen-lysine,2-oxoglutarate 5-dioxygenase 2)
- HMGA2 (high mobility group AT-hook 2)
- ANGPTL4 (angiopoietin like 4)
- ENO2 (enolase 2)
- PABPC1 (poly(A) binding protein cytoplasmic 1)
- EGR1 (early growth response 1)
- CD55 (CD55 molecule (Cromer blood group))
- RAI14 (retinoic acid induced 14)
- BTG1 (BTG anti-proliferation factor 1)
- KCNMA1 (potassium calcium-activated channel subfamily M alpha 1)
- TPI1 (triosephosphate isomerase 1)
- ATM (ATM serine/threonine kinase)
- ACTG1 (actin gamma 1)
- SPTAN1 (spectrin alpha, non-erythrocytic 1)
- ATXN1 (ataxin 1)
- GOLGB1 (golgin B1)
- RPL31 (ribosomal protein L31)
- HSPA5 (heat shock protein family A (Hsp70) member 5)
- PTMA (prothymosin alpha)
- NFE2L2 (NFE2 like bZIP transcription factor 2)
- RPS8 (ribosomal protein S8)
- PRRC2C (proline rich coiled-coil 2C)
- MBNL1 (muscleblind like splicing regulator 1)
- HILPDA (hypoxia inducible lipid droplet associated)
- NT5E (5'-nucleotidase ecto)
- INTS6 (integrator complex subunit 6)
- MTHFD1L (methylenetetrahydrofolate dehydrogenase (NADP+ dependent) 1 like)
- LRRFIP1 (LRR binding FLII interacting protein 1)
- MAP4K4 (mitogen-activated protein kinase kinase kinase kinase 4)
- SERPINE1 (serpin family E member 1)
- ITGA2 (integrin subunit alpha 2)
- CALM1 (calmodulin 1)
- MAPKAP1 (MAPK associated protein 1)
- AGAP1 (ArfGAP with GTPase domain, ankyrin repeat and PH domain 1)
- ZMYND8 (zinc finger MYND-type containing 8)
- SERPINE2 (serpin family E member 2)
- FMN1 (formin 1)
- SQSTM1 (sequestosome 1)
- POTEF (POTE ankyrin domain family member F)
- DLGAP4 (DLG associated protein 4)
- PITPNC1 (phosphatidylinositol transfer protein cytoplasmic 1)
- CXCL8 (C-X-C motif chemokine ligand 8)
- BPTF (bromodomain PHD finger transcription factor)
- PMEPA1 (prostate transmembrane protein, androgen induced 1)
- RPS23 (ribosomal protein S23)
- S100A10 (S100 calcium binding protein A10)
- PPFIA1 (PPFI scaffold protein A1)
- SMAD3 (SMAD family member 3)
- ENO1 (enolase 1)
- N4BP2L2 (NEDD4 binding protein 2 like 2)
- RPS3 (ribosomal protein S3)
- BIRC3 (baculoviral IAP repeat containing 3)
- SEMA3C (semaphorin 3C)
- TXNIP (thioredoxin interacting protein)
- NR4A3 (nuclear receptor subfamily 4 group A member 3)
- ESYT2 (extended synaptotagmin 2)
- FTH1 (ferritin heavy chain 1)
- ANXA2 (annexin A2)
- TMEM158 (transmembrane protein 158)
- ITGA3 (integrin subunit alpha 3)
- OSMR (oncostatin M receptor)
- RPS27A (ribosomal protein S27a)
- MYO9A (myosin IXA)
- HLA-B (major histocompatibility complex, class I, B)
- BZW1 (basic leucine zipper and W2 domains 1)
- PHLDB2 (pleckstrin homology like domain family B member 2)
- DSCAM (DS cell adhesion molecule)
- RPS17 (ribosomal protein S17)
- AHNAK (AHNAK nucleoprotein)
- EPAS1 (endothelial PAS domain protein 1)
- SH3KBP1 (SH3 domain containing kinase binding protein 1)
- LAMB1 (laminin subunit beta 1)
- RPL36 (ribosomal protein L36)
- ERCC6L2 (ERCC excision repair 6 like 2)
- DNAJA1 (DnaJ heat shock protein family (Hsp40) member A1)
